Organism: Homo sapiens
Source: Enrichr library LINCS L1000 Chem Pert
Set type: genes differentially expressed after treatment with a drug or compound
Resource: https://clue.io/

Up-regulated or higher (35):
ACBD3 ADAM28 ADD3 APOA1 ARFGAP1 ASMT ATN1 CBLB CCDC15 CCHCR1 CEP290 DDX28 DICER1 DKFZP434A062 DR1 GGCX GJB3 HES1 HUS1 IGHA1 IL21R IMPG1 KAZN KDM4B KTN1
LTB MTCL1 NALF2 NPM1 PNLIPRP1 PODNL1 RHOV TRAPPC3 ZNF821 ZNF862

Down-regulated or lower (25):
ABI2, ADCY9, AKR1C1, AP3S2, APLNR, APOOL, ATP5MG, ATP5PF, C19orf53, CA4, CASKIN2, CASP6, CD164, COCH, COMT, CREBBP, DYNLT3, EPB41L1, GTF2E2, HDAC6, HEXIM1, ITGB4, LHFPL6, ZWILCH, ZWINT

Set: CPC007 HT29 24H-ncgc00183237-01-10.0
